# CPC008 A375 6H-ncgc00165199-01-10.0

Organism: Homo sapiens
Source: Enrichr library LINCS L1000 Chem Pert
Set type: genes differentially expressed after treatment with a drug or compound
Resource: https://clue.io/

Up-regulated or higher (87):
HACD3, CCND2, FZD1, RERGL, EI24, CCR9, PRCP, DCAF11, JUN, EIF2D, ODR4, PPIA, CDKL3, TLCD3A, AKR7A2, LEPR, CLU, FGF8, ZXDB, CFH, FAM174C, HMOX2, CD40, GHR, IDH2,
FBXL12, SLC35F6, ZXDC, DKC1, DECR2, PRKCQ, CMAS, ANKRA2, ZNF91, YIPF1, HIGD1B, P4HA2, PSMG1, SHTN1, LAP3, CD2BP2, NPM3, BCLAF1, C6orf62, HNRNPA3, COL18A1, NFIB, ANGEL2, ZSCAN5A, MTF2,
CD8B, RNMT, ZNF862, ANK1, NR3C1, HESX1, USP22, C2CD2L, NPM1, PTPN22, ITM2B, DCUN1D4, ZSWIM1, RASA1, ENSA, APBB2, CDC45, CACNA1F, DPM2, ACAT2, ZWINT, GTF2E2, CRAT, GULP1, CEP68,
AURKA, MIA2, CALU, CCDC59, NABP1, APOE, ATG4A, ADCYAP1, C1QA, RSU1, C11orf71, ABCA1

Down-regulated or lower (71):
HFE, DMAC2L, ARL3, PLEKHH3, AGK, AKT1, ATP6V0E1, AMIGO2, NCK2, GRIN1, ASB4, ITGA6, C2, EFHD1, RUVBL1, ALX3, BIRC3, ATOX1, AKR1C1, MVB12B, EPHB1, CISD1, INO80B, PTPN1, CBS,
NPAT, GAR1, ZNF93, PGM1, MTCL1, HIP1R, APEH, ZSCAN12, PCLAF, CDKN2D, CDK5RAP3, BAHCC1, ATP9A, ENDOU, HYAL4, HTR3A, NPRL2, CRY2, ITGA5, ARHGAP25, CASP6, POP4, RPL18, FAT1, CAPG,
BCR, NALF2, ZRSR2, GABPB1, SOX11, ATP6V1D, PCM1, CACNB1, MSH6, NRAS, GABRA4, ZNF839, GAPDH, VIPAS39, ZYX, TFDP1, CFLAR, SMARCA4, GATA3, ZNRF4, CCDC15
